Organism: Homo sapiens
Source: Harmonizome dataset CMAP Signatures of Differentially Expressed Genes for Small Molecules
Set type: small molecule perturbation
Association: gene-small molecule associations by differential expression of gene following small molecule perturbation
Measurement: gene expression by microarray

Increased expression (100):
- ABAT (4-aminobutyrate aminotransferase)
- ABCG1 (ATP binding cassette subfamily G member 1)
- AKAP13 (A-kinase anchoring protein 13)
- AKR1C1 (aldo-keto reductase family 1 member C1)
- AKR1C2 (aldo-keto reductase family 1 member C2)
- APAF1 (apoptotic peptidase activating factor 1)
- AQP3 (aquaporin 3 (Gill blood group))
- ARG2 (arginase 2)
- ARHGAP26 (Rho GTPase activating protein 26)
- ASMTL (acetylserotonin O-methyltransferase like)
- B3GNT4 (UDP-GlcNAc:betaGal beta-1,3-N-acetylglucosaminyltransferase 4)
- BAIAP2 (BAR/IMD domain containing adaptor protein 2)
- BAMBI (BMP and activin membrane bound inhibitor)
- CAMK4 (calcium/calmodulin dependent protein kinase IV)
- CCN2 (cellular communication network factor 2)
- CDC42EP3 (CDC42 effector protein 3)
- CDKN1A (cyclin dependent kinase inhibitor 1A)
- CFAP69 (cilia and flagella associated protein 69)
- CLDN17 (claudin 17)
- CLEC4E (C-type lectin domain family 4 member E)
- CLTCL1 (clathrin heavy chain like 1)
- CORO1A (coronin 1A)
- CPM (carboxypeptidase M)
- CRISPLD2 (cysteine rich secretory protein LCCL domain containing 2)
- DIPK1A (divergent protein kinase domain 1A)
- DNAJC12 (DnaJ heat shock protein family (Hsp40) member C12)
- DNAJC6 (DnaJ heat shock protein family (Hsp40) member C6)
- DPF1 (double PHD fingers 1)
- DPYSL4 (dihydropyrimidinase like 4)
- DUSP1 (dual specificity phosphatase 1)
- DUSP10 (dual specificity phosphatase 10)
- EFNB2 (ephrin B2)
- EGR2 (early growth response 2)
- EPB41L5 (erythrocyte membrane protein band 4.1 like 5)
- EPPK1 (epiplakin 1)
- EXT1 (exostosin glycosyltransferase 1)
- EZR (ezrin)
- F3 (coagulation factor III, tissue factor)
- FABP4 (fatty acid binding protein 4)
- FGFR1 (fibroblast growth factor receptor 1)
- FYN (FYN proto-oncogene, Src family tyrosine kinase)
- GMPR (guanosine monophosphate reductase)
- HOXA1 (homeobox A1)
- IRF6 (interferon regulatory factor 6)
- KCNH2 (potassium voltage-gated channel subfamily H member 2)
- KCNJ2 (potassium inwardly rectifying channel subfamily J member 2)
- KIF5C (kinesin family member 5C)
- KRT86 (keratin 86)
- LAT2 (linker for activation of T cells family member 2)
- LDAF1 (lipid droplet assembly factor 1)
- LYST (lysosomal trafficking regulator)
- MAK (male germ cell associated kinase)
- MAP1A (microtubule associated protein 1A)
- MAPT (microtubule associated protein tau)
- MLLT3 (MLLT3 super elongation complex subunit)
- MMP16 (matrix metallopeptidase 16)
- NEDD4L (NEDD4 like E3 ubiquitin protein ligase)
- NFASC (neurofascin)
- NFATC1 (nuclear factor of activated T cells 1)
- NR6A1 (nuclear receptor subfamily 6 group A member 1)
- OSR2 (odd-skipped related transciption factor 2)
- PDE4DIP (phosphodiesterase 4D interacting protein)
- PDGFRA (platelet derived growth factor receptor alpha)
- PELI2 (pellino E3 ubiquitin protein ligase family member 2)
- PER1 (period circadian regulator 1)
- PI4K2A (phosphatidylinositol 4-kinase type 2 alpha)
- PIK3CD (phosphatidylinositol-4,5-bisphosphate 3-kinase catalytic subunit delta)
- PLPPR4 (phospholipid phosphatase related 4)
- PRKAR2B (protein kinase cAMP-dependent type II regulatory subunit beta)
- PTCH1 (patched 1)
- RAB11FIP1 (RAB11 family interacting protein 1)
- RAPGEF2 (Rap guanine nucleotide exchange factor 2)
- RGCC (regulator of cell cycle)
- RGL1 (ral guanine nucleotide dissociation stimulator like 1)
- RGS4 (regulator of G protein signaling 4)
- RIMS3 (regulating synaptic membrane exocytosis 3)
- RNF24 (ring finger protein 24)
- RUNDC3B (RUN domain containing 3B)
- SERPINI1 (serpin family I member 1)
- SGCD (sarcoglycan delta)
- SH3GL3 (SH3 domain containing GRB2 like 3, endophilin A3)
- SIRT4 (sirtuin 4)
- SIX3 (SIX homeobox 3)
- SKI (SKI proto-oncogene)
- SORBS1 (sorbin and SH3 domain containing 1)
- SQLE (squalene epoxidase)
- ST3GAL5 (ST3 beta-galactoside alpha-2,3-sialyltransferase 5)
- STC1 (stanniocalcin 1)
- STOM (stomatin)
- SYT1 (synaptotagmin 1)
- SYT11 (synaptotagmin 11)
- TAOK3 (TAO kinase 3)
- TBC1D2 (TBC1 domain family member 2)
- TBPL1 (TATA-box binding protein like 1)
- TNIK (TRAF2 and NCK interacting kinase)
- TRIM9 (tripartite motif containing 9)
- TUBB2B (tubulin beta 2B class IIb)
- TUFT1 (tuftelin 1)
- UGCG (UDP-glucose ceramide glucosyltransferase)
- USP2 (ubiquitin specific peptidase 2)

Decreased expression (100):
ADGRG6, ADNP, ADPRM, AKAP8, ARHGAP11A, ASPSCR1, BAG2, BCAR3, BRD1, BRIP1, CAPN15, CASD1, CLCF1, CMAS, CPEB1, CTCF, DCLRE1A, DCTN4, DHX35, EOGT, EXOC5, FAIM, FOXA1, FST, FZD8,
GABPB1, GBX2, GIN1, GMEB1, GPR176, GSTT1, GTF2I, GTPBP2, HAS2, HIRIP3, HMGA2, IFIT2, IKZF5, INHBB, KBTBD4, KEAP1, KMT5A, KMT5B, LIF, LMNB1, LPAR1, LUC7L2, MACROH2A2, MBTPS2, MEPCE,
METTL4, NMI, NNMT, OPA3, OSMR, PAGR1, PARP4, PHF11, PLXNB3, PPP1R8, PSAT1, PTK6, PTPN9, RBM23, RBM39, RBM7, RIN2, RWDD3, SCAF8, SERPINH1, SETD1B, SFMBT1, SIAH1, SIM2, SLC14A1,
SLC37A1, SLC4A3, SMAGP, STBD1, TCEAL1, TGFB1I1, TLCD3A, TMEM230, TNFRSF12A, TRIM13, TRMT2A, TUBGCP3, UBXN8, USP21, VEGFC, WDR74, YJU2, ZBTB1, ZBTB14, ZFP30, ZNF227, ZNF692, ZNF768, ZNF787, ZNF804A

Gene set: trichostatin A-4344
